# GDF15

Organism: Homo sapiens
Source: Harmonizome dataset LINCS L1000 CMAP CRISPR Knockout Consensus Signatures
Set type: gene perturbation
Association: gene-gene associations by differential expression of gene A following perturbation of gene B
Measurement: gene expression by L1000 assay

growth differentiation factor 15. Bone morphogenetic proteins (e.g., BMP9; MIM 605120) are members of the transforming growth factor-beta (see TGFB1; MIM 190180) superfamily and regulate tissue differentiation and maintenance. They are synthesized as precursor molecules that are processed at a dibasic cleavage site to release C-terminal domains containing a characteristic motif of 7 conserved cysteines in the mature protein.[supplied by OMIM, Oct 2009] (NCBI Entrez Gene Database, 9518)

Increased expression (250):
WWTR1, SVIL, TSPAN7, WT1, DES, MACF1, PRUNE2, SPRY1, SNAP25, BCHE, FHL1, KCTD12, SYNM, STK10, MEIS2, CALML5, TGFBR3, SLC26A2, GPX3, MSLN, SPOCK2, AQP3, ZMIZ1, PCK1, CDC42EP4,
PTP4A3, MEIS1, PCP4, ZEB1, KRT1, ARHGAP29, KLK8, KLK11, FZD6, CHD9, SORBS1, TM4SF1, CAV1, ATP1A1, TNS1, FASN, CPE, KLK7, CDC42EP3, KDM5D, ID4, IMPA2, IGF2BP3, LAPTM4B, DPYD,
PLA2G2A, CEP68, MUC16, PDLIM3, DMD, LAMA4, AZGP1, CREB3L2, SPON1, CHRDL1, SPARCL1, PLN, KLK5, ATAD2, CASP10, IL1RAP, IARS2, EMX2, ZMYND11, ADGRL2, SLC2A4RG, ASPM, TIMP3, KANK1, ATP2B4,
AKR7A2, NFIB, SLC35E2B, CLIC5, AHCYL1, DNAJA3, ZNF512B, CD99, HACD1, TCTA, TMEM100, CD93, LCP1, FERMT2, PALMD, TARBP1, ZFPM2, PGC, LYPD1, ACSL3, INAVA, RPS4Y1, CCNB2, PDZD2, CX3CL1,
CEP55, NR3C1, ACADM, SPRY2, ATP2A2, FLNA, PER3, ARHGAP12, PCGF2, NPR1, KRT2, CSGALNACT1, DPYSL3, KLK3, CDC7, RERE, MEN1, SRSF1, SNX7, ELK3, PDZK1IP1, NES, BCAT2, KLK10, FABP1,
FCGBP, B4GALT6, NACC2, CHKB, NCAPD3, NIPSNAP2, AQP1, TTN, LPP, KLK2, PBX1, CDKN1B, FXYD6, MGP, FRY, AGPAT5, PLCB1, SFRP1, ALDH1A3, CDC45, MYH11, PRKDC, CKM, NME4, LPAR6,
A2M, CCNA2, UGT2A3, DPP4, HIPK1, MTERF3, MTA1, GIPC2, ACTG2, PBX3, BUB1B, ASF1B, BMPR1A, MGLL, SPRED2, DCXR, CWH43, GIMAP6, RPS6KA3, AKR1B10, MATN2, KCNMB1, SLC2A5, UGDH, ACP3,
LGR4, NUP160, BTBD2, TCFL5, CXCL11, LAMC1, INPP5A, PKN2, B4GALT5, KIF20A, CLCA1, ARID4A, TNNT1, POSTN, PSIP1, PBK, DEFB1, DEGS1, PIEZO1, CBS, SPARC, NHLRC2, NOVA1, RPS6KA2, SRPX,
SOSTDC1, TRIO, AKAP12, C1orf115, TSPAN12, CDH6, PDE9A, NELL1, ARG2, GIMAP4, COL1A2, ADAM10, TUBGCP3, SRR, SCARA3, FGFR1, ID1, CSDE1, SLC15A2, NUCKS1, SIRT3, SUSD5, DSC1, FLNC, TCF21,
RAD54B, LMNB2, NEFH, RBM38, FAR2, TSEN2, ADGRA3, PPP1CB, BEX3, GYG1, KCTD3, AKR1C3, SPAG16, LGALS1, AGT, TRHDE, IDE, ARHGEF3, RAD51AP1, GALNT6, VPS72, EDEM3, PRKCA, FLRT3, RAI2

Decreased expression (250):
S100A8, PLAAT3, S100P, INHBA, CXCL8, COL11A1, HSPH1, S100A9, GPR137B, SAT1, THBS2, G0S2, AREG, IFI6, CCP110, POU2AF1, OLFML2B, ATF3, TCN1, MAFB, HMOX1, CDKN1A, SFRP4, TMEM176A, MMP9,
HSPA1A, COMP, FUCA1, S100A12, PCNA, BIRC3, TNFAIP6, NPC2, TUBB2A, SLC31A2, IL6, HSPA6, GPNMB, FA2H, CXCL13, IFI30, SNAI2, MS4A1, ATG3, ISG20, CHIC2, F13A1, RGS13, COL10A1, TMEM176B,
EZR, DDIT3, SERPINB5, F5, MAP4K4, ZNHIT1, GSTO1, EVI2A, EGR1, MFAP3L, GPX1, IL1RN, REEP5, CSTA, EIF5A, NPC1, BUD31, ECM1, GM2A, RPS27L, FXR1, EFHD1, CPA3, KRT19, VCAN,
FTH1, ZEB2, FIS1, GABRP, KRT13, ARPC4, SPINK1, SLC39A8, CHAC1, DSE, PPIF, GPRC5A, CTSZ, PRKAR2B, MIR22HG, GLA, DACT1, CEL, SLC2A10, DNAJB9, MET, SERPINB9, GSTK1, SEPTIN4, MRPL18,
GPI, LTF, DEPTOR, DCN, P4HA2, RBM34, CKS2, PLAU, TPPP3, PRODH, LRRC15, SMAD7, FPR1, HSPB1, ENTPD3, LPAR1, MCOLN1, APOL1, ITGBL1, CD55, RND3, UPP1, KLHL24, GABARAPL1, GLUL,
EREG, JARID2, CD79B, CREM, KRT17, NEAT1, CEACAM6, ACP5, CYP1B1, RRAGD, SOD2, PLSCR3, CYBB, SAMSN1, CYTIP, SEM1, ASNS, BEX1, PPIE, ATP6V1F, BBLN, CD79A, THY1, SCPEP1, SLC19A2,
OSTF1, HK2, ASPN, MT1X, VAMP8, BCAS1, SDC1, CTSK, COPZ2, RAB9A, CD52, SUPV3L1, NME5, LY96, BIK, SLIRP, HLA-DQA1, RABGAP1L, HOXC6, QSOX1, WTAP, MAP1LC3B, CYB5R1, H2AC6, COL14A1,
MCUR1, RASGRP3, BCL2A1, HSBP1, PSMB7, OFD1, GREM1, SAR1A, GALNT1, C21orf91, ANXA5, TUBB2B, ATP5F1E, ISLR, TSPAN1, PLAUR, GCH1, GSTZ1, TMEM45A, DDRGK1, TCL1A, MFSD1, DLX5, CXCL5, GADD45B,
RGS16, CD14, CA2, P2RX5, SERPINE1, BAMBI, C5AR1, TAC1, ZDHHC11, IFI27, NNMT, FOXG1, GNLY, ADAM12, KCNJ15, ATOX1, MOBP, DYNLT3, ABCC5, QTMAN, SPR, VCAM1, PPA1, ACOT13, GRB14,
ECM2, PSAP, TCP1, PSEN1, TFF1, NAMPT, PRSS8, PSMB1, KDSR, COCH, MME, MNDA, MRPS22, FADS3, RGS3, HSPE1, HSD11B1, RCAN1, CD163, MMP19, PSMC2, ANO1, TSC22D2, BASP1, ZNF394

Link: https://ncbi.nlm.nih.gov/gene/9518
